Organism: Mus musculus
Source: Enrichr library Gene Perturbations from GEO
Set type: genes differentially expressed after knockdown, knockout, mutation or overexpression of the named gene
Resource: http://www.ncbi.nlm.nih.gov/geo/

Up-regulated or higher (243):
2310022B05Rik, 5031439G07Rik, Abi2, Adgrl1, ADSS, Anapc5, Arhgap33, Arl6ip1, Arl6ip5, Azin1, B130021B11Rik, BC094435, Bcas1, Cadm4, Cct3, Cct5, Cd24a, Cdh11, Cfl1, Coxfa4, Crmp1, Csde1, Cyb5a, D430019H16Rik, Ddx17,
Dnaja1, Dnajc7, Dpysl3, Dynll2, Eef1a1, Eef1b2, Eef1g, Eef2, Eif3f, Eif4a1, Eif4g2, Elavl2, Enc1, Fabp7, Fam171b, Fau, Flot2, Fnbp1l, Foxg1, Frmd4a, Ftl2-ps, Fus, Rufy3, Fyn, Gabarap,
Gas5, Gm10268, Gm10269, Gm10335, Gm10709, Gm11847, Gm12191, Gm12508, Gm13363, Gm16409, GM19558, GM20253, Gm4076, Gm5805, Gm6402, Gm8225, Gng2, Gpr17, H2ac23, H2bc13, H2bc4, H3f3a, H3f5, Hmgn1, Hmgn2-ps1,
Hnrnpa0, Hopx, Hsdl1, Idh1, Jpt1, Kars1, Kdm2b, LOC100044627, LOC100503055, LOC100503721, LOC630855, Magee1, Map1lc3b, Marcks, Mcf2l, Morf4l1-ps1, Mt2, Psap, Mtpn, Naca, Nap1l5, Ncan, Ndfip1, Ndufa1, Ndufb7,
Nop10, Npc2, Npm1, Cnp, Nrep, Oga, Olig1, Olig2, P4hb, Pabpc1, Pdgfra, Pisd-ps1, Pkia, Ppp1ca, Ppp1cc, Prdx1, Mbp, Prmt1, Prmt2, Psmc2, Psmc3, Rab33a, Rab6b, Rac3, Rack1,
Rap1b, Rasl11b, Snurf, Rnf7, Rpl10, Rpl10a, Rpl11, Rpl12, Rpl13, Rpl13a, Rpl14, Rpl14-ps1, Rpl15, Rpl17, Rpl17-ps10, Rpl18, Rpl18a, Rpl19, Rpl21, Rpl22, Rpl23, Rpl23a, Rpl24, Rpl26, Rpl27a,
Rpl28, Rpl31-ps12, Rpl31-ps17, Rpl32, Rpl35, Rpl35a, Rpl36, Rpl36al, Rpl36a, Rpl37a, Rpl37rt, Rpl38, Rpl39, Rpl4, Rpl5, Rpl6, Rpl7, Rpl7a, Rpl8, Rplp0, Rplp1, Rplp2, Rprm, Rps10, Rps11, Rps12,
Rps12-ps24, Rps14, Rps15, Rps15a, Rps16-ps2, Rps17, Rps18, Rps18-ps6, Rps19, Rps2, Rps20, Rps21, Rps23, Rps24, Rps26, Rps27a, Rps27rt, Rps28, Rps3, Rps3a1, Rps5, Rps6-ps4, Rps7, Rps8, Rps9,
Sbk1, Scarb2, Sdc3, Shroom2, Shtn1, Sirt2, Smim48, Snhg6, Snhg8, Snrpd2, Snrpe, Snrpg, Sox11, Sparc, Sptan1, Srsf5, Ssbp2, Taldo1, Tbca, Tbcb, Timp2, Tma7, Tmsb10, Tpt1, Trappc3,
Trim2, Trim28, Ttc3, Ttll1, Tubb2a-ps2, Tubb3, Ubc, Ube2d1, Ube2s, Ube3b, Uba52, Vim, Wdr7, Ybx1, Ybx3, Ykt6, Zfp46

Down-regulated or lower (357):
Mdh1 Atp5mc3 Kifap3 Cst3 Cisd1 Mfge8 Ubb-ps Rnf187 Ppp1r3c Cdkn1a Mdh2 Tmsb4x Eif3c Uqcrfs1 Cox6b1 Idh3g Arl5a Bex2 Rpl22l1 Synj1 2900054C01Rik Gpm6b Fscn1 Cox7a2 Ppia
Higd1a Sdhb Rabac1 Iqschfp Cd81 Slc7a3 Ppdpf Nnat Slc16a2 Pgp Rasgrf1 Atp5f1d Mrfap1 Syn2 Asns Snca Pcp4 Ube2e1 Smim13 Vgf Oaz1 Bsg Ap2m1 Kcnmb4 Fam81a
Gabarapl1 Plxnc1 Gap43 Slc25a4 Uqcrc2 Trappc2 Idh3a Tceal9 Tmem263 Ndufa12 Gstm5 Actb Rras2 Necab2 Atp6v1c1 Ndufb6 Dio2 Pebp1 Fam162a Sparcl1 Tpi1 Htr2c Paip2 Fem1b Lmo4
Hprt1 Pcdh8 Mettl9 Tppp GM3601 Pfkm Mapk3 Slc41a2 Fads1 Tmx2 Cox4i1 Ubqln2 Bex3 Negr1 Ywhab Gpi1 Copg2os2 Rheb Gm13430 Hk1 Igsf8 Nudt19 Myh10 Ints6 Akap11
Ndrg2 Atp1a2 Tprg1l Rbbp7 Calb1 Fkbp1a Gm9790 Atp1b1 Scoc Fbxw7 Mpc1 Ero1a Apoe Gde1 Atp1a1 Atp6v1f 1110065P20Rik Slc25a3 Mdk Cadps Atp6v0e2 Vps26b Nrsn1 Elmod1 Zcchc18
Pea15a Camk2n1 Cox5a Pdcd5 Hmgcs1 Tmem170b Bnip3 Mapk1 Wasf1 Plcxd2 Naxe Gm16374 Bag1 Map1b Rab6a Oaz1-ps Ckb Rtn1 Gucy1b1 Nrgn Pgk1 Nedd4 Pgrmc1 Pls3 Slc25a1
Gng3 Dmxl2 Hsbp1 Vdac3 Rgs4 Actr3b Txndc17 Chst1 Bex1 Diras2 Rab3c Rapgef2 Mif Plppr4 Sst Cntn1 Mt1 Tsc22d1 Actg1 Gpm6a Pfkp Timm17a Map7d2 Egr1 Rnf11
Mlf2 Arhgdig Jph4 Sqle Necab1 Tmem178b Pttg1 Igfbp2 Thrsp Map2k1 Gad1 Caly Akirin1 Slc3a2 Rbfox3 Larp4b Scg2 Slc22a17 Got1 Dzank1 Ctsb Srp19 Ahcyl1 Sqstm1 Slco1c1
Calm1 Ak5 Eif1b Mrps34 Fbxl16 Pfn2 Echs1 Ttc9 Vdac2 Aldoa Eif4a2 Chgb Ldhb Cdh13 Ccnd2 Sphkap Gm7334 Calr Slc6a7 Atp6v0c Msmo1 Fabp5 Cracdl Ddn Spock2
Psd3 Arpp21 C1ql3 Fth1 B2m Necap1 Ppm1e Cyp46a1 Snap25 Gda Crym Camk2b Prkcb Nrn1 Sertm1 Septin7 Itm2c Igip Gatm Anp32a Aldoc Gatd3a Tvp23b Tmem59l Malat1
H2az1 Mmd Ndrg4 Lsamp Pgam1 Cdipt Chchd4 Idh3b Basp1 Shisa4 Arhgap44 Stmn2 Map1lc3a Atp1b2 MARC2 Fos Pdxp Cbln1 Calb2 Aldh5a1 Klf9 Glul Ndufc1 Cck Tspan7
Tspan13 Mien1 Chchd2 Eno2 Ier3 Dnm1 Sumo1 Scg3 Chac1 Selenop Mt3 Vstm2l Ndufa9 Gdi1 Cdc42se2 Ackr1 Armcx3 Gpx4 Ptma Celf5 Atp5f1a Thy1 Vamp2 Slc29a4 Atraid
Calm2 Atp5f1b Gstm1 Gapdh Arfgef3 Gabrb1 Camk2n2 Timm10 Vsnl1 Atf4 Tmx4 Ppp3ca Chchd10 Tuba4a Mmd2 Dbi Ldha Rgs17 Sgtb Hsp90aa1 Rbmxl1 Atp6v0b Nckap1 Dynlt3 Serpine2
Zcchc12 Cdh2 Pnma8b Sertad4b Scd2 Cldn25 Tubb2a Eps15 Wfs1 Selenom Hint1 Ckmt1 Hpcal4 Stard4 Aurkaip1 App Uqcr11 BC010981 Acot7 Cacna2d3 Fkbp3 Prdx3 Ghitm Fgf13 Efnb3
Ccn3 Nrxn1 Tuba1a Rsph3b Rbfox1 Slc2a3 Nars1

Set: Mecp2 KD mouse GSE47150 sample 951
Study: GSE47150
